Gene set: Sodium Salicylate_PANC-1
Species: Homo sapiens
Database: Harmonizome dataset Tahoe Therapeutics Tahoe 100M Perturbation Atlas
Description: Sodium Salicylate perturbation in PANC-1 cell line (Tahoe Therapeutics)
Set type: drug perturbation
Association: gene-drug perturbation associations by differential expression of gene following drug perturbation
Measurement: gene expression by RNA-seq

Increased expression (100):
- HSP90B1 (heat shock protein 90 beta family member 1)
- SUPT5H (SPT5 homolog, DSIF elongation factor subunit)
- MYH9 (myosin heavy chain 9)
- HSP90AB1 (heat shock protein 90 alpha family class B member 1)
- ZCCHC7 (zinc finger CCHC-type containing 7)
- FBL (fibrillarin rRNA 2'-O-methyltransferase)
- PABPC1 (poly(A) binding protein cytoplasmic 1)
- APLP2 (amyloid beta precursor like protein 2)
- YBX1 (Y-box binding protein 1)
- P4HA1 (prolyl 4-hydroxylase subunit alpha 1)
- SPAG9 (sperm associated antigen 9)
- SMG1 (SMG1 nonsense mediated mRNA decay associated PI3K related kinase)
- P4HB (prolyl 4-hydroxylase subunit beta)
- SMAD3 (SMAD family member 3)
- PDIA3 (protein disulfide isomerase family A member 3)
- TAF1D (TATA-box binding protein associated factor, RNA polymerase I subunit D)
- ERO1A (endoplasmic reticulum oxidoreductase 1 alpha)
- GOLGA4 (golgin A4)
- ZFP36 (ZFP36 zinc finger CCCH-type)
- FNDC3B (fibronectin type III domain containing 3B)
- SEPTIN9 (septin 9)
- LOC112694756 (uncharaterized LOC112694756)
- KTN1 (kinectin 1)
- TRIO (trio Rho guanine nucleotide exchange factor)
- PLEC (plectin)
- PLOD2 (procollagen-lysine,2-oxoglutarate 5-dioxygenase 2)
- FMNL2 (formin like 2)
- EEF2 (eukaryotic translation elongation factor 2)
- CANX (calnexin)
- FTH1 (ferritin heavy chain 1)
- CALR (calreticulin)
- OGA (O-GlcNAcase)
- SPTBN1 (spectrin beta, non-erythrocytic 1)
- EEF1A1 (eukaryotic translation elongation factor 1 alpha 1)
- FXR1 (FMR1 autosomal homolog 1)
- TXNRD1 (thioredoxin reductase 1)
- KDM2A (lysine demethylase 2A)
- BIRC6 (baculoviral IAP repeat containing 6)
- HNRNPA2B1 (heterogeneous nuclear ribonucleoprotein A2/B1)
- PCBP2 (poly(rC) binding protein 2)
- USP3 (ubiquitin specific peptidase 3)
- HSPD1 (heat shock protein family D (Hsp60) member 1)
- UBR5 (ubiquitin protein ligase E3 component n-recognin 5)
- SUCO (SUN domain containing ossification factor)
- PDIA6 (protein disulfide isomerase family A member 6)
- RBPJ (recombination signal binding protein for immunoglobulin kappa J region)
- MATR3 (matrin 3)
- YWHAQ (tyrosine 3-monooxygenase/tryptophan 5-monooxygenase activation protein theta)
- ARRDC3 (arrestin domain containing 3)
- CTBP2 (C-terminal binding protein 2)
- SFTPA2 (surfactant protein A2)
- SNX14 (sorting nexin 14)
- XPO1 (exportin 1)
- POLR2A (RNA polymerase II subunit A)
- SRP54 (signal recognition particle 54)
- PKM (pyruvate kinase M1/2)
- PRKDC (protein kinase, DNA-activated, catalytic subunit)
- DDIT4 (DNA damage inducible transcript 4)
- BRD2 (bromodomain containing 2)
- HYOU1 (hypoxia up-regulated 1)
- RERE (arginine-glutamic acid dipeptide repeats)
- PTPRJ (protein tyrosine phosphatase receptor type J)
- NOP58 (NOP58 ribonucleoprotein)
- TSC22D2 (TSC22 domain family member 2)
- ADM (adrenomedullin)
- COL18A1 (collagen type XVIII alpha 1 chain)
- STAT3 (signal transducer and activator of transcription 3)
- MORF4L2 (mortality factor 4 like 2)
- ZNF292 (zinc finger protein 292)
- RLF (RLF zinc finger)
- ADAM17 (ADAM metallopeptidase domain 17)
- COPB1 (coat protein complex I subunit beta 1)
- UBE2O (ubiquitin conjugating enzyme E2 O)
- HSPA5 (heat shock protein family A (Hsp70) member 5)
- SQSTM1 (sequestosome 1)
- EIF4G1 (eukaryotic translation initiation factor 4 gamma 1)
- UBA2 (ubiquitin like modifier activating enzyme 2)
- KMT2E (lysine methyltransferase 2E (inactive))
- TRA2A (transformer 2 alpha homolog)
- FLNB (filamin B)
- NFKBIA (NFKB inhibitor alpha)
- RNF145 (ring finger protein 145)
- ARID4B (AT-rich interaction domain 4B)
- TFG (trafficking from ER to golgi regulator)
- COPA (coat protein complex I subunit alpha)
- WDR43 (WD repeat domain 43)
- ESYT2 (extended synaptotagmin 2)
- CCNL1 (cyclin L1)
- TPD52 (tumor protein D52)
- HELZ (helicase with zinc finger)
- SETD5 (SET domain containing 5)
- YAP1 (Yes1 associated transcriptional regulator)
- KDM5B (lysine demethylase 5B)
- CKAP5 (cytoskeleton associated protein 5)
- SEC24A (SEC24 homolog A, COPII component)
- EIF3A (eukaryotic translation initiation factor 3 subunit A)
- NAP1L4 (nucleosome assembly protein 1 like 4)
- ANXA2 (annexin A2)
- HSPA9 (heat shock protein family A (Hsp70) member 9)
- PAF1 (PAF1 component of Paf1/RNA polymerase II complex)

Decreased expression (100):
- VIM (vimentin)
- VCL (vinculin)
- RPS16 (ribosomal protein S16)
- TM4SF1 (transmembrane 4 L six family member 1)
- TMSB10 (thymosin beta 10)
- AKAP12 (A-kinase anchoring protein 12)
- RPL35A (ribosomal protein L35a)
- SLC35F3 (solute carrier family 35 member F3)
- EGR1 (early growth response 1)
- THSD4 (thrombospondin type 1 domain containing 4)
- CD44 (CD44 molecule (IN blood group))
- ITGA2 (integrin subunit alpha 2)
- RPS24 (ribosomal protein S24)
- ACTG1 (actin gamma 1)
- PTMA (prothymosin alpha)
- TPT1 (tumor protein, translationally-controlled 1)
- CARD18 (caspase recruitment domain family member 18)
- IMMP2L (inner mitochondrial membrane peptidase subunit 2)
- RPLP2 (ribosomal protein lateral stalk subunit P2)
- RTN4 (reticulon 4)
- ERRFI1 (ERBB receptor feedback inhibitor 1)
- HMGA2 (high mobility group AT-hook 2)
- MT2A (metallothionein 2A)
- EGFR (epidermal growth factor receptor)
- PLEKHG2 (pleckstrin homology and RhoGEF domain containing G2)
- ZNF780B (zinc finger protein 780B)
- EXT1 (exostosin glycosyltransferase 1)
- SLC38A2 (solute carrier family 38 member 2)
- PITPNC1 (phosphatidylinositol transfer protein cytoplasmic 1)
- KCNQ5 (potassium voltage-gated channel subfamily Q member 5)
- BMAL2 (basic helix-loop-helix ARNT like 2)
- OSMR (oncostatin M receptor)
- RASAL2 (RAS protein activator like 2)
- SLC4A7 (solute carrier family 4 member 7)
- ATG7 (autophagy related 7)
- MYL12A (myosin light chain 12A)
- RPS3 (ribosomal protein S3)
- SERPINE1 (serpin family E member 1)
- RPS13 (ribosomal protein S13)
- RPL36A (ribosomal protein L36a)
- RPS21 (ribosomal protein S21)
- DDAH1 (dimethylarginine dimethylaminohydrolase 1)
- FHL2 (four and a half LIM domains 2)
- NPAS2 (neuronal PAS domain protein 2)
- MCL1 (MCL1 apoptosis regulator, BCL2 family member)
- RPS27A (ribosomal protein S27a)
- MTHFD1L (methylenetetrahydrofolate dehydrogenase (NADP+ dependent) 1 like)
- ASPH (aspartate beta-hydroxylase)
- RPL34 (ribosomal protein L34)
- SEMA4B (semaphorin 4B)
- PRSS23 (serine protease 23)
- EHBP1 (EH domain binding protein 1)
- PHLDA1 (pleckstrin homology like domain family A member 1)
- RPL37A (ribosomal protein L37a)
- ZBTB20 (zinc finger and BTB domain containing 20)
- WWTR1 (WW domain containing transcription regulator 1)
- CD59 (CD59 molecule (CD59 blood group))
- PHF14 (PHD finger protein 14)
- EIF3K (eukaryotic translation initiation factor 3 subunit K)
- CTSD (cathepsin D)
- NT5E (5'-nucleotidase ecto)
- MYL12B (myosin light chain 12B)
- SPRED2 (sprouty related EVH1 domain containing 2)
- ARPC2 (actin related protein 2/3 complex subunit 2)
- RPS8 (ribosomal protein S8)
- RPL38 (ribosomal protein L38)
- ITGB1 (integrin subunit beta 1)
- RPL37 (ribosomal protein L37)
- RPL31 (ribosomal protein L31)
- RPL26 (ribosomal protein L26)
- MSRB3 (methionine sulfoxide reductase B3)
- ANGPTL4 (angiopoietin like 4)
- RPL12 (ribosomal protein L12)
- ODF2L (outer dense fiber of sperm tails 2 like)
- RPLP1 (ribosomal protein lateral stalk subunit P1)
- ANKRD12 (ankyrin repeat domain 12)
- UBASH3B (ubiquitin associated and SH3 domain containing B)
- MAP1B (microtubule associated protein 1B)
- SDK1 (sidekick cell adhesion molecule 1)
- CAVIN1 (caveolae associated protein 1)
- KPNB1 (karyopherin subunit beta 1)
- ITGB5 (integrin subunit beta 5)
- EID2 (EP300 interacting inhibitor of differentiation 2)
- SCD (stearoyl-CoA desaturase)
- PTPN14 (protein tyrosine phosphatase non-receptor type 14)
- TFPI (tissue factor pathway inhibitor)
- RABGAP1L (RAB GTPase activating protein 1 like)
- SMYD3 (SET and MYND domain containing 3)
- SMURF2 (SMAD specific E3 ubiquitin protein ligase 2)
- RPL9 (ribosomal protein L9)
- TPM1 (tropomyosin 1)
- RAD51B (RAD51 paralog B)
- CELF1 (CUGBP Elav-like family member 1)
- ARHGAP29 (Rho GTPase activating protein 29)
- STXBP5 (syntaxin binding protein 5)
- EFNA5 (ephrin A5)
- ZMYND8 (zinc finger MYND-type containing 8)
- TBC1D8 (TBC1 domain family member 8)
- DIAPH2 (diaphanous related formin 2)
- NCEH1 (neutral cholesterol ester hydrolase 1)
